# Nfia Adipogenic Myogenic Ensure GSE130390 1

Organism: Mus musculus
Source: Enrichr library RNAseq Automatic GEO Signatures Mouse
Set type: genes differentially expressed between conditions of a GEO RNA-seq study

Up-regulated or higher (250):
Pknox2, A4galt, Nlrc3, Tbc1d2, Ripor2, Gng11, Cep126, Npnt, Dpp7, Inhbb, Ptprj, Nectin1, Tmsb10, Rhod, Vamp2, Lbh, Cldn34c1, Creb3l1, Sipa1l2, Stx3, Gm2619, E2f7, Stard8, Bag2, BC034090,
Selenom, Igf2, Nenf, Dglucy, Scube3, Phf19, Oaf, Ptp4a3, Pdlim1, C1qtnf3, Adgrl1, Tcp11l1, Lcat, Epha4, Cdsn, Smo, Hs1bp3, Ncs1, Slc2a4rg-ps, Pierce1, Ahnak2, Bex3, Limk1, Renbp, Lhfpl4,
Agpat4, Afdn, Tle4, Agap1, Sema3e, Dio3, Homer3, Fndc10, Maoa, Rai1, Slc19a2, Adra1d, Ttll3, Anxa9, AI846148, Syt13, Fnip2, Ccdc34, Pacsin3, Arl4c, Ephx1, Fam149a, Akt1, Lrrc73, Obsl1,
Lpin3, Svop, Arhgef5, Angptl2, Tm7sf3, Cit, Miga1, Tnpo2, Slc4a8, Mtcl1, Nt5c, Grem1, Aprt, Mybl2, Chpf, Cndp2, Dscam, B430203G13Rik, Arhgef4, Bmp8a, Celf5, Adcy7, Plxna1, Ubqln2, Fam110a,
Nav2, Kcnmb1, Got1, RP23-328F3.4, Pax3, Sgsh, Ptgfrn, Ccser1, Dusp9, Ass1, Rin3, Niban2, Gpnmb, Fat1, Cmtm7, Zmat3, Csprs, Hdac11, Peg12, Ets1, Lgr6, Slc6a8, Bax, Plekha5, Serpinb9b,
Irak1, Gtse1, Gpx1, Rps6ka2, Myo10, Anks1b, Ncam1, Fgd1, Robo3, Atg9b, Btg2, Fcgbpl1, Gria3, Mab21l3, Bgn, Chd3, Trank1, Sgsm2, Hoxc13, Mtch1, Gp1bb, Cacna1c, Slit1, Flywch1, Tmcc2,
Pdzd4, Zxdc, Gabarapl1, Pla2r1, Prdx4, Ccn4, Tmem121, Ddit3, Lrp11, C2, Cep164, Cldn19, Gjb5, Tk2, Sox13, Baiap2l1, Adam8, Scara5, Psrc1, Pla1a, Magee1, Mvb12b, Sh2b3, Slc43a2, Ano3,
Klhl26, Siva1, Stxbp5, Pltp, Cd9, Pgbd5, Trim11, Ncor2, Igf2bp1, Tor4a, Gpx3, Uap1l1, Sp6, Mcu, Espl1, Rin1, Zfp251, Pik3cd, Bcl2l1, Pard3b, Slfn2, Ntn4, Pfkfb4, Prl2c2, Hpcal1,
Ugt1a6a, Rps6ka4, Zbtb47, Trnp1, Cep250, Rab11fip5, Pdlim2, Fam219a, Dok1, Msx1, Podxl2, Egr1, Ptrh1, Prrg4, Zfp512b, Tmem119, Serpine1, Fbxw9, Fosl1, Syngap1, Eda, Bend4, Mxra7, Cep170b, Afap1l2,
Ssh1, Odf2, Emd, Arl8a, Tbc1d16, St6gal1, Nbdy, Fbxo21, Col7a1, Snx9, Loxl3, Igsf9b, Crtap, Tafa5, Nkd2, Myl12a, Pidd1, Inka2, Nme4, Dlx2, Cgref1, Gprasp2, Synj2, Eno2, Bri3

Down-regulated or lower (250):
Fzd5 Resf1 Ldlrad3 Ccnc Fads6 Bnip3l Mark3 Rffl Alg2 Dennd2d Tmed2 Sars2 Cth Usp24 Prorsd1 Cops3 Ubb-ps Mob3a Dennd6a Hoxa10 Tm7sf2 Snapc3 Dnajc16 Mttp Tbl2
Gpbp1l1 Col11a1 Eif2s3y Cyp51 Slc35e2 Ccnl1 Gm12537 Ap3s2 Pth1r Gm4724 Trappc1 Col14a1 Tsg101 Ndc1 Fxr1 Atp8b3 Rsbn1l Dusp6 Mrpl39 Casp9 Ctr9 Gm29216 Nol8 Adgrl2 Ptbp3
Enpep Cpsf2 Smu1 Mtor Aldh1a3 Grk5 Hacl1 Eps15 Scfd1 Cgnl1 Zyg11b Scarb2 Oard1 Per3 Idi1 Kif1b Edrf1 Nudt13 Rdh11 Prpsap2 Sod2 Eprs1 Dffa Rars2 Slc44a1
Cdc42 Rassf2 Ggnbp2 Gramd2a Pcf11 Slc31a1 Phaf1 Dysf Rdh12 Ephb2 RP24-560O24.2 A730049H05Rik Ccnl2 Skp1 Col3a1 Trip4 Adgrd1 Dnajc28 Ap5m1 Btbd1 Tpt1 Pex1 Rasip1 Acsf2 Slc39a9
Kpna6 Fbxo28 Rhobtb1 Spry3 Pigo Plaa Zfp790 Oplah Crabp1 Mknk1 Zfp661 Sh3glb1 Hgf Gnl2 Megf10 Pnrc2 Hspd1-ps4 Rassf6 Cbr2 Gm15280 Arhgap29 Paip2 Dcn Dusp18 Ints4
Nrp1 Eef2k Acta1 Nrip1 Map3k6 Gm10705 Mdfic Pole3 Ablim1 Clec3b Sqle Pakap Garnl3 Zfp696 Stard4 Wdr82 Ddi2 Csrp2 Galr2 AA986860 Plcb4 Coq8b Cryz Mmachc Nampt
Tinf2 Thsd1 Orc3 Tfb2m AI314180 Zfp68 Sqor Lmbr1 Naa25 Tmem234 Pspc1 Hus1 Rtn2 Luzp1 Stard5 Mtif2 Ppp2ca Taf13 Sh2d3c Extl1 Gm15737 Dipk2a Bmp2k Gm5113 Saa4
Dctn5 Cutc mt-Co1 Acsl3 Riok3 Gm14326 Trappc2b GM15662 Tprg1l Msmo1 Ramp2 Lmo4 Disp2 Akr1cl Sfpq Gm9403 Cachd1 Zfp672 Tgoln1 Art3 Ikzf5 Zeb2 Cacna1b Adam12 Srp54a
Zbtb5 Tbx5 Clic4 Fcgrt Clu Plagl1 Gosr1 Tmem41b Adamts9 Ddx59 Ldb2 Nipsnap3b Ube2j2 Mtf2 Steap4 Dlx6 Daam1 Them4 Tceanc Nab1 Cep15 Grb14 Csnk2a1 Btd Knop1
Csad Lama2 Lrmda Rftn2 Rgs9bp Tubb2b Ppp1r3b Chid1 Hmgcr Pde4dip Zbtb8os Ccdc138 Bcl6 N4bp2l2 Slc26a2 Btg1 Rab15 Serpina3n Dhcr24 Plod2 Ccnk Sema6d Wasf1 Slc67a2 Cab39l

Study: GSE130390
